Set: ETV1
Species: Homo sapiens
Database: Harmonizome dataset CM4AI KOLF21J CRISPRi Gene Perturbation Atlas
Description: ets variant 1. This gene encodes a member of the ETS (E twenty-six) family of transcription factors. The ETS proteins regulate many target genes that modulate biological processes like cell growth, angiogenesis, migration, proliferation and differentiation. All ETS proteins contain an ETS DNA-binding domain that binds to DNA sequences containing the consensus 5'-CGGA[AT]-3'. The protein encoded by this gene contains a conserved short acidic transactivation domain (TAD) in the N-terminal region, in addition to the ETS DNA-binding domain in the C-terminal region. This gene is involved in chromosomal translocations, which result in multiple fusion proteins including EWS-ETV1 in Erwing sarcoma and at least 10 ETV1 partners (see PMID: 19657377, Table 1) in prostate cancer. In addition to chromosomal rearrangement, this gene is overexpressed in prostate cancer, melanoma and gastrointestinal stromal tumor. Multiple alternatively spliced transcript variants encoding different isoforms have been identified. [provided by RefSeq, Aug 2011] (NCBI Entrez Gene Database, 2115)
Set type: gene perturbation
Association: gene-gene perturbation associations by differential expression of gene A following perturbation of gene B
Measurement: gene expression by RNA-seq

Increased expression (245):
TMEM212, ZNF467, TBX15, TRPC4, UMOD, GJB3, DSG3, FETUB, RSPO1, MUSK, ADH1B, NEU4, GAA, PDIA2, HLF, DTL, RASL10A, MS4A4A, ROBO4, FBXL8, SERPINA10, SPINK4, DDIT4L, MUC6, CD163,
GABRA6, TNIP3, UBE2U, ARMCX5-GPRASP2, VSX1, ACOT12, MYO1G, CLEC14A, CRYAA, CHRNB3, MAS1, NMUR2, LOC102724877, STAP1, NPIPA8, NPIPA3, THRSP, TRPV5, PRAMEF20, SNPH, GNAT3, CEP97, SLC28A3, OR52B4, PAEP,
DPPA3, S100A1, CNDP1, OR5P3, LOC124909439, TLE7, OR10H5, TYROBP, HBG2, CNNM1, PKD2L1, PDC, RSPH4A, CYP2C9, MYZAP, ABCA9, VSIR, LORICRIN, COXFA4L3, COXFA4L2, OR9H1, FAM240A, KIF1C-AS1, MDFIC2, CD8B2,
LY6L, PEAK3, H1-8, CCN5, TMEM119, LRRC73, TAS1R2, CCIN, LIPJ, PTTG2, KLF14, SLC22A10, GUCA1C, NRN1, CFHR3, TPBGL, GPR75, SIX2, REG4, GGT5, CCR9, CCR7, CDSN, CNOT2, NHLRC1,
AKR1E2, ZNF575, SCRT1, LRIT3, CFAP99, MAP1LC3C, SIX6, PRSS57, MR1, CT55, OXGR1, KCNA6, LCT, PLBD2, CACNA2D1, QNG1, GLOD5, PBK, PODXL2, SLC36A1, STAB1, KLF2, PRND, IL12A, TCF21,
FOSB, FCN1, CEACAM16, CHRFAM7A, LMTK3, PHOSPHO1, ERICH6B, F2RL3, AKNAD1, PRR35, ITGB7, SULT1E1, SIGLEC15, VWF, BCL2L15, TYR, PCDHAC2, GPRC6A, CXorf49C, TBX2, FSHR, MDGA2, GART, BECN1, IL36R,
TRIM50, KCTD21, C2CD4B, C2CD4A, PCDHGA3, LMOD3, CHI3L2, SLC17A2, CD3G, GALNT15, BTBD16, DMRTC2, IL10RA, TMPRSS15, CHRDL2, NPR3, MSLN, GRIK4, ANXA1, ANXA8, ANGPTL6, ANGPTL5, GPRC5D, IRX3, DCST1,
APOL3, ZC3H4, ZNF732, GPAM, TBC1D28, SLC27A5, STMND1, CARD9, SLC7A4, NRSN1, DDX53, PCDHGA12, NPAS4, PATE2, NSDHL, CACNB4, EEF1A1, DAPL1, VDAC1, LEPROT, LRRC20, CIRSR, PDLIM4, MDM2, MYO1C,
GLRA3, SIGIRR, HYPK, RAB40A, BRSK2, MIGA2, SAR1B, MRPS15, LYSMD3, SRSF7, RBM33, IGBP1, TTBK2, PLAC8, ABCC4, BARD1, ADCK1, NUTF2, ZFP82, HDHD2, TSPAN13, RASGRF2, PHKG2, LEFTY2, RAC1,
B3GLCT, CNTNAP4, KIAA0825, MED19, ADRA1D, PRPF8, AKR1C1, MEAK7, ELAVL2, DCLK3, NUDT2, GPR157, FMN2, EAF2, AAMDC, ZNF593, OMG, PDXDC1, PNPLA8, IRAK1

Decreased expression (95):
PNN RNF112 SIX4 A4GALT SLC7A7 FOXJ1 C16orf86 CCT6B HES4 DHRS7B DUSP22 ATP13A1 TNFRSF25 PNRC2 EFCAB12 ODAD3 RDH10 NLRP2 SCUBE1 COPS2 ETV1 MCOLN3 PCDHA6 FBLIM1 ERAP2
MMP20 TMC3 PRPSAP2 CA1 SQOR BLNK GJD3 ANXA10 COX7A1 ABCC3 CIROZ ZNF99 TNFRSF6B WNT3A TMEM151A CABCOCO1 HCRT RASGRP3 LYL1 IL17REL TMEM139 C11orf91 POU3F2 CHRM1 PTPN7
SYNGR4 NYX C6orf163 DAW1 SLCO1B1 CDH11 SYNM TRAF2 RAI14 HRC HMOX1 TICAM1 PLAT NR2E3 SLC24A2 GAN PIK3R3 PHC1 MECR CRABP2 LGI2 USP30 GLI1 GPR173 GAL
PLEKHH2 UBE2Q2 ZNF254 ZNF337 ARRDC1 IGSF23 NOL7 EEIG1 PTX3 MAVS EFS MYC CHIC2 PPFIA2 SLIT3 NDUFS1 KDM5C PAMR1 SLC35B1 HDAC5
